# STAM

Organism: Homo sapiens
Source: Enrichr library LINCS L1000 CRISPR KO Consensus Sigs
Set type: genes differentially expressed after knockdown, knockout, mutation or overexpression of the named gene
Resource: https://maayanlab.cloud/sigcom-lincs/#/Download

Up-regulated or higher (240):
ABCA8 ACAT2 ACTA1 ADK AK4 AKR7A2 ALAS2 ANO10 ANXA3 ANXA6 APOBEC3A ARG1 ATP1A1 ATRAID AURKB AZGP1 BACE2 BCL11B BCL2A1 BIRC3 BNIP3 BST2 BTN3A1 BTN3A2 BTN3A3
CALML5 CCL4 CCL5 CCT4 CD2 CD3D CD48 CD52 CD59 CD69 CDA CDH19 CEACAM8 CETN2 CHI3L2 CHRDL1 CKM CLC CLIC3 CNN1 CNN3 COQ8A CPVL CRELD2 CSDE1
CSRP3 CST6 CST7 CXCL10 CXCL11 CXCL12 CXCL13 CXCL9 CYB5R1 CYBRD1 DDX60 DEFA4 DES DHRS2 DNAJA3 DNAJC9 DNMT3A ERAP2 F2RL1 FABP4 FABP7 FCN1 FEZ1 FGL2 FHL1
FLG FST FSTL1 FXYD3 G0S2 GAPDH GBP1 GIMAP4 GPR171 GPR65 GSAP GSTA4 GSTM3 GYG1 GZMA GZMB HACD1 HAX1 HBB HBD HERC5 HERC6 HIKESHI HLF HMBS
HOPX ICAM2 IFI16 IFI30 IFI35 IFI44 IFI44L IFI6 IFIH1 IFIT1 IFIT3 IFIT5 IFITM1 IFITM2 IFITM3 IFRD2 IL1RN IL2RB IL32 ISG15 KLHL41 KLRB1 KRT1 KYAT3 LCN2
LGALS3BP LMO4 LPL LRIG1 LRRC17 LST1 LTA4H LTF MAL MB MLPH MNDA MOCOS MRPL57 MRPS16 MSMO1 MX1 MYBPC1 MYBPC2 MYH1 MYH2 MYL1 MYL2 MYOT MYOZ2
NDFIP1 NEFH NEK7 NMI NMT2 NSG1 NXT1 OAS1 OPTN PACSIN2 PDIA3 PER3 PHB2 PHF11 PHLDA1 PI3 PKIA PLAC8 PLAT PLN PLP1 POLB POLE3 PPP3CB PRDX2
PRDX4 PRKCA PRMT1 PSMB8 PSMB9 PTGER3 PTX3 RAD23B RBP1 RER1 RNASEH2A RNF167 RPL36 RPP40 RPS5 RSAD2 S100A12 S100A7 S100A8 S100A9 S100P SCEL SCML1 SCYL3 SELL
SERBP1 SLC22A4 SLC25A12 SLC4A1 SLC5A6 SLN SLPI SORBS1 SOX9 SP110 SRPX SSBP2 STAT1 STEAP1 SUPT4H1 SUPV3L1 SVIL TARP TICAM1 TM4SF1 TMEM158 TMEM187 TMEM254 TMEM38B TMOD1
TNNC1 TNNC2 TNNI2 TREM1 TSPAN8 TTC27 TTN UBE2E3 UFSP2 VNN2 WWTR1 XAF1 ZCCHC24 ZEB1 ZNF32

Down-regulated or lower (247):
SASH1, BRD2, ZFC3H1, HSPA1A, SCN3A, SEMA5A, UCP2, CBX1, FARP1, SPON2, NDUFV1, ATP1B3, GPNMB, HIP1R, GOLGA8H, UTP3, MXRA5, SFPQ, CES3, ZNF217, REG1B, COMT, GNAS, ZNF721, NOTCH2NLA,
ARID1A, CASP10, CYBA, DAPK1, U2SURP, CHEK2, SCD5, SLC75A1, PFKL, KCNJ16, SYT1, DTX4, PAPSS2, TCTA, DPEP1, MYRF, YES1, CHD4, TXLNA, HSPA2, RBM47, XYLT1, COL4A2, REV3L, RPS4Y1,
APOLD1, NDRG1, CSK, ENPEP, CTBP2, USP22, BBS1, MAZ, MAN1A1, PLAAT3, MAGEA3, AEBP1, NPDC1, VEGFA, AKT1, GOLGA8A, CTSA, PROM1, CERS6, LITAF, STX3, HIPK2, CSRP2, FGF9, RAB40B,
CDH17, SPATA20, PTPRN2, SLBP, ANKRD12, NBEA, SEC14L1, SWAP70, SGK1, EPB41L3, FGFR3, CASP2, VDR, GPRC5B, IQCK, TYMS, SPINK1, ITGB5, LAMA5, DNAJC2, NPIPA1, SCAF11, SOX4, TMEM176A, PHIP,
CRIP1, SMARCC2, CCN2, CCNG2, TIMM22, GREM1, SNF8, SMAD7, ABCB1, MAOA, DDX17, JAG2, SF3B2, KRT20, DST, PDE9A, EPCAM, AOC1, SEMA6A, SHANK2, AGAP1, EIF3A, DOCK9, ENGASE, COL11A1,
SLC12A2, ASRGL1, HMGB2, SEC62, STC1, DNMT1, GRB7, ATP8B1, IPO13, SLC29A1, PERP, CPSF1, PLPPR4, KIAA0930, CTSD, UPK1B, LAMB1, UBAP2L, CXCL14, THSD7A, DDX21, HMGN3, PLXNB2, DDAH1, PNISR,
BGN, IGF1R, WSB1, SETBP1, IER5, ADM, STK26, CPT1A, PFKFB3, PLXNB1, RNASE1, NCAN, GALNT11, CYTIP, KCNJ2, HOXC6, MBD2, MID1, ANKRD11, FAT1, CA12, ISYNA1, EIF5B, GRINA, PABPC4,
HNRNPA1, VPS13C, LGALS4, DAB2, INSR, HSF1, SLC3A1, PCDH17, CARMIL1, PELI1, CHST1, CPSF6, TMEM176B, ITPK1, GRAMD4, EZR, TPBG, FNDC3B, SLC20A1, TMT1A, MAP7, MGLL, KIF3B, ALDH1A1, PRKCSH,
CNOT4, OPHN1, HNRNPA2B1, NETO2, CACNA1D, CTSZ, YWHAE, LRPAP1, NCOR2, RAP1GAP, PPFIA1, RAPGEF5, PCCA, GSE1, RASA4, CLDN3, PPP1R16B, RABEP2, NCK2, BAZ2A, MYC, ADCY1, MTCL1, PLXND1, IGF2R,
ASS1, GRK2, RSRC2, FBXW12, HOXC10, KRT19, TCF20, HEY1, HEPH, TM9SF3, CEACAM5, LAMP5, STAT6, PNN, GADD45A, LIMS1, TOX3, PLXNA1, ARID4A, ENPP2, TXN, NUSAP1
